CRCGN016_MCF10A.TP53.M_24H:M22
Homo sapiens, Harmonizome dataset Carcinogenome Chemical Perturbation Carcinogenicity Signatures

dimetridazole 98.38 um perturbation at 24 h in MCF10A.TP53.M (Carcinogenome)

Set type: small molecule perturbation
Association: gene-small molecule perturbation associations by differential expression of gene following small molecule perturbation
Measurement: gene expression by L1000 assay

Increased expression (120):
MAP7, MYLK, ADGRE5, CNRIP1, SLC5A6, CADM1, PKIG, C5, BSPRY, HBA1, BMP4, ATL2, GPATCH8, IGHMBP2, KDM5D, KIT, USP9Y, ESRP1, DFFB, CETN3, RIMS1, PAIP2B, WFDC1, CIDEB, PI15,
SNX7, FAM184A, ZNF528, CAMKMT, SLC17A1, OGFOD1, SSBP3, RRS1, TOPBP1, P2RY13, PREB, FOXA2, TMEM242, CYP26A1, ASGR2, DNMT3A, LGMN, CASD1, MYH11, POPDC2, ZNF816, PIK3C3, ZNF835, PROX1, TNK1,
CA8, FBXO41, ZNF747, SIDT1, SOD3, PCYOX1, LYZ, DDX3Y, FGF7, PFKFB1, ISL1, GZMM, CCKBR, ANGPT1, CNN1, SPDEF, PRSS23, TCTN2, TENT5C, RHOB, SV2A, AMT, SYK, KCNMB1, MEFV,
FMO5, YIPF1, SLC18A2, LRRC61, POLR2C, TMEM176A, KLRG1, RBM19, TMEM39B, ACYP2, FZD5, ZNF276, EIF1AY, SOX2, PECR, ZNF552, TFCP2L1, RPIA, FUT6, SEC31B, TRMT61B, MLLT10, GRK5, APOA2, SLC26A6,
STAT5B, TXNL4B, MGAT4A, SCD5, BAG1, HROB, STIM1, MS4A5, PEG3, PPP1R9B, ACAA1, TRANK1, TF, MTSS2, PDE3A, ZNF589, HCRT, GDF9, FCER1A, GALP

Decreased expression (70):
- ACOT9 (acyl-CoA thioesterase 9)
- KRT14 (keratin 14)
- PUF60 (poly(U) binding splicing factor 60)
- TUBA4A (tubulin alpha 4a)
- TUBB6 (tubulin beta 6 class V)
- MRPS16 (mitochondrial ribosomal protein S16)
- ANXA2 (annexin A2)
- MT2A (metallothionein 2A)
- FASTKD5 (FASTK mitochondrial RNA regulator 5)
- CAPN2 (calpain 2)
- MSN (moesin)
- HSPD1 (heat shock protein family D (Hsp60) member 1)
- RAB9A (RAB9A, member RAS oncogene family)
- UBA1 (ubiquitin like modifier activating enzyme 1)
- XPNPEP1 (X-prolyl aminopeptidase 1)
- BASP1 (brain abundant membrane attached signal protein 1)
- MAP4K4 (mitogen-activated protein kinase kinase kinase kinase 4)
- POLA1 (DNA polymerase alpha 1, catalytic subunit)
- USP9X (ubiquitin specific peptidase 9 X-linked)
- PUDP (pseudouridine 5'-phosphatase)
- SMC1A (structural maintenance of chromosomes 1A)
- LOC124905557 (eukaryotic translation initiation factor 1A, X-chromosomal)
- TUBA1C (tubulin alpha 1c)
- ANXA5 (annexin A5)
- GPAA1 (glycosylphosphatidylinositol anchor attachment 1)
- HSPA1A (heat shock protein family A (Hsp70) member 1A)
- PIR (pirin)
- ADO (2-aminoethanethiol dioxygenase)
- ZNF7 (zinc finger protein 7)
- KCTD5 (potassium channel tetramerization domain containing 5)
- NDUFS2 (NADH:ubiquinone oxidoreductase core subunit S2)
- COX8A (cytochrome c oxidase subunit 8A)
- MAGED1 (MAGE family member D1)
- TUBA1B (tubulin alpha 1b)
- KDM6A (lysine demethylase 6A)
- LOC124908558 (X antigen family member 1-like)
- MAGED2 (MAGE family member D2)
- RPN2 (ribophorin II)
- CD151 (CD151 molecule (Raph blood group))
- PPARG (peroxisome proliferator activated receptor gamma)
- WDR76 (WD repeat domain 76)
- STT3A (STT3 oligosaccharyltransferase complex catalytic subunit A)
- MT1X (metallothionein 1X)
- INPP1 (inositol polyphosphate-1-phosphatase)
- ZRSR2 (zinc finger CCCH-type, RNA binding motif and serine/arginine rich 2)
- DYNC1H1 (dynein cytoplasmic 1 heavy chain 1)
- AKT1 (AKT serine/threonine kinase 1)
- RNF167 (ring finger protein 167)
- ASCC3 (activating signal cointegrator 1 complex subunit 3)
- LAMB3 (laminin subunit beta 3)
- SSR2 (signal sequence receptor subunit 2)
- CCT3 (chaperonin containing TCP1 subunit 3)
- EIF2S3 (eukaryotic translation initiation factor 2 subunit gamma)
- STAMBP (STAM binding protein)
- EXOSC4 (exosome component 4)
- WDR13 (WD repeat domain 13)
- TM9SF3 (transmembrane 9 superfamily member 3)
- TM9SF2 (transmembrane 9 superfamily member 2)
- LAMC1 (laminin subunit gamma 1)
- KIAA0232 (KIAA0232)
- MACIR (macrophage immunometabolism regulator)
- PANK4 (pantothenate kinase 4 (inactive))
- PSMD2 (proteasome 26S subunit ubiquitin receptor, non-ATPase 2)
- SLC50A1 (solute carrier family 50 member 1)
- UQCR10 (ubiquinol-cytochrome c reductase, complex III subunit X)
- COPB1 (coat protein complex I subunit beta 1)
- RBBP7 (RB binding protein 7, chromatin remodeling factor)
- FAM111A (FAM111 trypsin like peptidase A)
- ATF5 (activating transcription factor 5)
- TMSB4X (thymosin beta 4 X-linked)
